# BRD-K95435023_PHA-665752_HEPG2_24_h_0.04_um

Organism: Homo sapiens
Source: Harmonizome dataset LINCS L1000 CMAP Signatures of Differentially Expressed Genes for Small Molecules
Set type: small molecule perturbation
Association: gene-small molecule associations by differential expression of gene following small molecule perturbation
Measurement: gene expression by L1000 assay

Increased expression (117):
- EHD3 (EH domain containing 3)
- SULT1A1 (sulfotransferase family 1A member 1)
- PYCARD (PYD and CARD domain containing)
- SULT1A2 (sulfotransferase family 1A member 2)
- PBX3 (PBX homeobox 3)
- ST6GALNAC2 (ST6 N-acetylgalactosaminide alpha-2,6-sialyltransferase 2)
- ACSL1 (acyl-CoA synthetase long chain family member 1)
- PHYH (phytanoyl-CoA 2-hydroxylase)
- FGFR3 (fibroblast growth factor receptor 3)
- RABGAP1L (RAB GTPase activating protein 1 like)
- APBB2 (amyloid beta precursor protein binding family B member 2)
- GSTA4 (glutathione S-transferase alpha 4)
- TP53I3 (tumor protein p53 inducible protein 3)
- NMRK1 (nicotinamide riboside kinase 1)
- CFB (complement factor B)
- IMPA2 (inositol monophosphatase 2)
- FABP4 (fatty acid binding protein 4)
- UCP2 (uncoupling protein 2)
- SREBF1 (sterol regulatory element binding transcription factor 1)
- DBI (diazepam binding inhibitor, acyl-CoA binding protein)
- ACAT2 (acetyl-CoA acetyltransferase 2)
- OBSL1 (obscurin like cytoskeletal adaptor 1)
- MX1 (MX dynamin like GTPase 1)
- YPEL5 (yippee like 5)
- ATP5PD (ATP synthase peripheral stalk subunit d)
- KYNU (kynureninase)
- ORAI3 (ORAI calcium release-activated calcium modulator 3)
- SESN1 (sestrin 1)
- CX3CR1 (C-X3-C motif chemokine receptor 1)
- CEP15 (centrosomal protein 15)
- TMT1A (thiol methyltransferase 1A)
- TCF7L1 (transcription factor 7 like 1)
- IDI1 (isopentenyl-diphosphate delta isomerase 1)
- FOXO4 (forkhead box O4)
- HOXA5 (homeobox A5)
- HMOX1 (heme oxygenase 1)
- XYLT1 (xylosyltransferase 1)
- LY6D (lymphocyte antigen 6 family member D)
- C5 (complement C5)
- ENPP4 (ectonucleotide pyrophosphatase/phosphodiesterase 4)
- ANPEP (alanyl aminopeptidase, membrane)
- GPM6B (glycoprotein M6B)
- ABCA5 (ATP binding cassette subfamily A member 5)
- APOC1 (apolipoprotein C1)
- KDM5D (lysine demethylase 5D)
- CRABP2 (cellular retinoic acid binding protein 2)
- MAGED1 (MAGE family member D1)
- PROM1 (prominin 1)
- ALAD (aminolevulinate dehydratase)
- AKR1C1 (aldo-keto reductase family 1 member C1)
- DDX3Y (DEAD-box helicase 3 Y-linked)
- FARP1 (FERM, ARH/RhoGEF and pleckstrin domain protein 1)
- PDGFD (platelet derived growth factor D)
- HDAC6 (histone deacetylase 6)
- DHTKD1 (dehydrogenase E1 and transketolase domain containing 1)
- MYO10 (myosin X)
- MSMO1 (methylsterol monooxygenase 1)
- OPN3 (opsin 3)
- DDB2 (damage specific DNA binding protein 2)
- TNS3 (tensin 3)
- AKR1C2 (aldo-keto reductase family 1 member C2)
- SYNE2 (spectrin repeat containing nuclear envelope protein 2)
- FEZ1 (fasciculation and elongation protein zeta 1)
- IFI6 (interferon alpha inducible protein 6)
- S100A8 (S100 calcium binding protein A8)
- AKR1C3 (aldo-keto reductase family 1 member C3)
- CES1 (carboxylesterase 1)
- UGT2B28 (UDP glucuronosyltransferase family 2 member B28)
- LSS (lanosterol synthase)
- TSPYL5 (TSPY like 5)
- MAGED2 (MAGE family member D2)
- PPL (periplakin)
- APOE (apolipoprotein E)
- BEX1 (brain expressed X-linked 1)
- MINDY1 (MINDY lysine 48 deubiquitinase 1)
- GOLGA8H (golgin A8 family member H)
- HECA (HECA ribonucleoprotein granule regulator)
- FADS1 (fatty acid desaturase 1)
- 1060P11.3
- FGG (fibrinogen gamma chain)
- GSTA1 (glutathione S-transferase alpha 1)
- PDCD4 (programmed cell death 4)
- NUPR1 (nuclear protein 1, transcriptional regulator)
- PYGL (glycogen phosphorylase L)
- RPS11 (ribosomal protein S11)
- IRF9 (interferon regulatory factor 9)
- DEFB1 (defensin beta 1)
- EFS (embryonal Fyn-associated substrate)
- PBLD (phenazine biosynthesis like protein domain containing)
- HMGN3 (high mobility group nucleosomal binding domain 3)
- CYP27A1 (cytochrome P450 family 27 subfamily A member 1)
- MVP (major vault protein)
- NFKBIA (NFKB inhibitor alpha)
- SOX11 (SRY-box transcription factor 11)
- HLA-DQA1 (major histocompatibility complex, class II, DQ alpha 1)
- LMO2 (LIM domain only 2)
- ERBB2 (erb-b2 receptor tyrosine kinase 2)
- C1orf115 (chromosome 1 open reading frame 115)
- WWOX (WW domain containing oxidoreductase)
- DHCR7 (7-dehydrocholesterol reductase)
- SPINK1 (serine peptidase inhibitor Kazal type 1)
- SNN (stannin)
- HBB (hemoglobin subunit beta)
- BEX3 (brain expressed X-linked 3)
- CCNG2 (cyclin G2)
- PBX1 (PBX homeobox 1)
- HSDL2 (hydroxysteroid dehydrogenase like 2)
- GM2A (ganglioside GM2 activator)
- CAT (catalase)
- SLC2A10 (solute carrier family 2 member 10)
- GPER1 (G protein-coupled estrogen receptor 1)
- ABAT (4-aminobutyrate aminotransferase)
- CEBPA (CCAAT enhancer binding protein alpha)
- HSPA2 (heat shock protein family A (Hsp70) member 2)
- BLVRB (biliverdin reductase B)
- HMGCS2 (3-hydroxy-3-methylglutaryl-CoA synthase 2)
- MTSS1 (MTSS I-BAR domain containing 1)

Decreased expression (111):
- ACTG2 (actin gamma 2, smooth muscle)
- ADAM9 (ADAM metallopeptidase domain 9)
- ADM (adrenomedullin)
- AKAP12 (A-kinase anchoring protein 12)
- ALDOA (aldolase, fructose-bisphosphate A)
- AMIGO2 (adhesion molecule with Ig like domain 2)
- AQP3 (aquaporin 3 (Gill blood group))
- AREG (amphiregulin)
- BHLHE40 (basic helix-loop-helix family member e40)
- BIK (BCL2 interacting killer)
- BYSL (bystin like)
- C1QBP (complement C1q binding protein)
- CCN1 (cellular communication network factor 1)
- CD9 (CD9 molecule)
- CEMIP (cell migration inducing hyaluronidase 1)
- CEMIP2 (cell migration inducing hyaluronidase 2)
- COL1A1 (collagen type I alpha 1 chain)
- COL1A2 (collagen type I alpha 2 chain)
- COL3A1 (collagen type III alpha 1 chain)
- COL6A3 (collagen type VI alpha 3 chain)
- COMP (cartilage oligomeric matrix protein)
- CXCL11 (C-X-C motif chemokine ligand 11)
- CXCL9 (C-X-C motif chemokine ligand 9)
- CXCR4 (C-X-C motif chemokine receptor 4)
- DDX10 (DEAD-box helicase 10)
- DDX21 (DExD-box helicase 21)
- DKK1 (dickkopf Wnt signaling pathway inhibitor 1)
- DUSP5 (dual specificity phosphatase 5)
- DUSP6 (dual specificity phosphatase 6)
- EBNA1BP2 (EBNA1 binding protein 2)
- EEF1E1 (eukaryotic translation elongation factor 1 epsilon 1)
- EGR1 (early growth response 1)
- EGR3 (early growth response 3)
- EMP1 (epithelial membrane protein 1)
- ENO1 (enolase 1)
- ENO2 (enolase 2)
- EREG (epiregulin)
- FAT1 (FAT atypical cadherin 1)
- FHL2 (four and a half LIM domains 2)
- FILIP1L (filamin A interacting protein 1 like)
- FOSL1 (FOS like 1, AP-1 transcription factor subunit)
- GEM (GTP binding protein overexpressed in skeletal muscle)
- GLRX (glutaredoxin)
- GPRC5A (G protein-coupled receptor class C group 5 member A)
- GYG1 (glycogenin 1)
- HES1 (hes family bHLH transcription factor 1)
- HOPX (HOP homeobox)
- HOXB7 (homeobox B7)
- ICAM1 (intercellular adhesion molecule 1)
- IER3 (immediate early response 3)
- INPP1 (inositol polyphosphate-1-phosphatase)
- ITGB5 (integrin subunit beta 5)
- JAG1 (jagged canonical Notch ligand 1)
- KRT18 (keratin 18)
- KRT8 (keratin 8)
- LGALS3 (galectin 3)
- LGALS8 (galectin 8)
- LIF (LIF interleukin 6 family cytokine)
- LOXL2 (lysyl oxidase like 2)
- LUM (lumican)
- LYPLA1 (lysophospholipase 1)
- MAFF (MAF bZIP transcription factor F)
- MAP2K3 (mitogen-activated protein kinase kinase 3)
- ME1 (malic enzyme 1)
- MLEC (malectin)
- MMP12 (matrix metallopeptidase 12)
- MRPS2 (mitochondrial ribosomal protein S2)
- MYC (MYC proto-oncogene, bHLH transcription factor)
- NME1 (NME/NM23 nucleoside diphosphate kinase 1)
- NNMT (nicotinamide N-methyltransferase)
- NOLC1 (nucleolar and coiled-body phosphoprotein 1)
- NOP16 (NOP16 nucleolar protein)
- NOP56 (NOP56 ribonucleoprotein)
- NTRK2 (neurotrophic receptor tyrosine kinase 2)
- ODC1 (ornithine decarboxylase 1)
- PA2G4 (proliferation-associated 2G4)
- PAK1IP1 (PAK1 interacting protein 1)
- PDLIM3 (PDZ and LIM domain 3)
- PFKP (phosphofructokinase, platelet)
- PGK1 (phosphoglycerate kinase 1)
- PHLDA1 (pleckstrin homology like domain family A member 1)
- PHLDA2 (pleckstrin homology like domain family A member 2)
- PKM (pyruvate kinase M1/2)
- PLA1A (phospholipase A1 member A)
- PNO1 (partner of NOB1 homolog)
- PNP (purine nucleoside phosphorylase)
- POSTN (periostin)
- PRMT1 (protein arginine methyltransferase 1)
- PRNP (prion protein (Kanno blood group))
- RBPMS (RNA binding protein, mRNA processing factor)
- RIOX2 (ribosomal oxygenase 2)
- RRS1 (regulator of ribosome synthesis 1)
- SDF2L1 (stromal cell derived factor 2 like 1)
- SERPINE1 (serpin family E member 1)
- SINHCAF (SIN3-HDAC complex associated factor)
- SLC25A32 (solute carrier family 25 member 32)
- SOX4 (SRY-box transcription factor 4)
- SPARCL1 (SPARC like 1)
- SPTBN1 (spectrin beta, non-erythrocytic 1)
- STEAP1 (STEAP family member 1)
- TFF3 (trefoil factor 3)
- THBS2 (thrombospondin 2)
- TIMP1 (TIMP metallopeptidase inhibitor 1)
- TM4SF1 (transmembrane 4 L six family member 1)
- TNC (tenascin C)
- TNFRSF12A (TNF receptor superfamily member 12A)
- UBE2S (ubiquitin conjugating enzyme E2 S)
- UPP1 (uridine phosphorylase 1)
- XIST (X inactive specific transcript)
- YBX3 (Y-box binding protein 3)
- YRDC (yrdC N6-threonylcarbamoyltransferase domain containing)
